# CPC006 U937 6H-rottlerin ncgc00025228-11-9.68

Organism: Homo sapiens
Source: Enrichr library LINCS L1000 Chem Pert
Set type: genes differentially expressed after treatment with a drug or compound
Resource: https://clue.io/

Up-regulated or higher (102):
- HIP1R (huntingtin interacting protein 1 related)
- CD40 (CD40 molecule)
- CAPG (capping actin protein, gelsolin like)
- DNAJB4 (DnaJ heat shock protein family (Hsp40) member B4)
- GRK6 (G protein-coupled receptor kinase 6)
- EIF1AX (eukaryotic translation initiation factor 1A X-linked)
- CRYGB (crystallin gamma B)
- NPHP4 (nephrocystin 4)
- GCLC (glutamate-cysteine ligase catalytic subunit)
- TRIM13 (tripartite motif containing 13)
- ARHGAP26 (Rho GTPase activating protein 26)
- ITGA5 (integrin subunit alpha 5)
- CPD (carboxypeptidase D)
- CLCNKB (chloride voltage-gated channel Kb)
- ACTL7A (actin like 7A)
- GRID2 (glutamate ionotropic receptor delta type subunit 2)
- NUDT9 (nudix hydrolase 9)
- MIA2 (MIA SH3 domain ER export factor 2)
- PPIA (peptidylprolyl isomerase A)
- XPNPEP2 (X-prolyl aminopeptidase 2)
- MTERF4 (mitochondrial transcription termination factor 4)
- GRIN1 (glutamate ionotropic receptor NMDA type subunit 1)
- JUN (Jun proto-oncogene, AP-1 transcription factor subunit)
- CLU (clusterin)
- ASRGL1 (asparaginase and isoaspartyl peptidase 1)
- PPFIBP2 (PPFIB scaffold protein 2)
- WFDC8 (WAP four-disulfide core domain 8)
- NPAT (nuclear protein, coactivator of histone transcription)
- ADH5 (alcohol dehydrogenase 5 (class III), chi polypeptide)
- COPS7B (COP9 signalosome subunit 7B)
- FAM149B1 (family with sequence similarity 149 member B1)
- CD163 (CD163 molecule)
- LIMCH1 (LIM and calponin homology domains 1)
- EMX1 (empty spiracles homeobox 1)
- EAPP (E2F associated phosphoprotein)
- C2CD5 (C2 calcium dependent domain containing 5)
- CDH3 (cadherin 3)
- HOXB8 (homeobox B8)
- USP7 (ubiquitin specific peptidase 7)
- PLCE1 (phospholipase C epsilon 1)
- PRKCI (protein kinase C iota)
- COPS8 (COP9 signalosome subunit 8)
- SYK (spleen associated tyrosine kinase)
- EI24 (EI24 autophagy associated transmembrane protein)
- LDLRAP1 (low density lipoprotein receptor adaptor protein 1)
- USP15 (ubiquitin specific peptidase 15)
- CYP2J2 (cytochrome P450 family 2 subfamily J member 2)
- ABCA5 (ATP binding cassette subfamily A member 5)
- INTS9 (integrator complex subunit 9)
- CCL25 (C-C motif chemokine ligand 25)
- PHKA1 (phosphorylase kinase regulatory subunit alpha 1)
- NOX4 (NADPH oxidase 4)
- TCEAL4 (transcription elongation factor A like 4)
- HLA-DRA (major histocompatibility complex, class II, DR alpha)
- ENPP1 (ectonucleotide pyrophosphatase/phosphodiesterase 1)
- RAB3GAP2 (RAB3 GTPase activating non-catalytic protein subunit 2)
- KCNN4 (potassium calcium-activated channel subfamily N member 4)
- RBPMS (RNA binding protein, mRNA processing factor)
- GRM5 (glutamate metabotropic receptor 5)
- TAF4 (TATA-box binding protein associated factor 4)
- CDC42BPA (CDC42 binding protein kinase alpha)
- CTSL (cathepsin L)
- PPP2R5D (protein phosphatase 2 regulatory subunit B'delta)
- PCMT1 (protein-L-isoaspartate (D-aspartate) O-methyltransferase)
- ZWINT (ZW10 interacting kinetochore protein)
- ZNHIT3 (zinc finger HIT-type containing 3)
- KAT8 (lysine acetyltransferase 8)
- TANC2 (tetratricopeptide repeat, ankyrin repeat and coiled-coil containing 2)
- PGM5 (phosphoglucomutase 5)
- ATP5MJ (ATP synthase membrane subunit j)
- AP1S1 (adaptor related protein complex 1 subunit sigma 1)
- TMEM230 (transmembrane protein 230)
- CD244 (CD244 molecule)
- APMAP (adipocyte plasma membrane associated protein)
- SNCA (synuclein alpha)
- CDC14B (cell division cycle 14B)
- CTTN (cortactin)
- MARS1 (methionyl-tRNA synthetase 1)
- LSM14A (LSM14A mRNA processing body assembly factor)
- ENDOU (endonuclease, poly(U) specific)
- ANGPT2 (angiopoietin 2)
- ABR (ABR activator of RhoGEF and GTPase)
- ACTG1 (actin gamma 1)
- MFNG (MFNG O-fucosylpeptide 3-beta-N-acetylglucosaminyltransferase)
- CEP76 (centrosomal protein 76)
- CXCR5 (C-X-C motif chemokine receptor 5)
- ADAM10 (ADAM metallopeptidase domain 10)
- ADK (adenosine kinase)
- NR4A1 (nuclear receptor subfamily 4 group A member 1)
- TCP11L1 (t-complex 11 like 1)
- OR1D2 (olfactory receptor family 1 subfamily D member 2)
- IGF1R (insulin like growth factor 1 receptor)
- ALG12 (ALG12 alpha-1,6-mannosyltransferase)
- MPZL1 (myelin protein zero like 1)
- LILRA6 (leukocyte immunoglobulin like receptor A6)
- DTX2 (deltex E3 ubiquitin ligase 2)
- MLEC (malectin)
- KLHDC8A (kelch domain containing 8A)
- TBC1D1 (TBC1 domain family member 1)
- FAM153A (family with sequence similarity 153 member A)
- TGFBR2 (transforming growth factor beta receptor 2)
- AQP1 (aquaporin 1 (Colton blood group))

Down-regulated or lower (86):
- ACAT1 (acetyl-CoA acetyltransferase 1)
- ADAMTS2 (ADAM metallopeptidase with thrombospondin type 1 motif 2)
- ADRB3 (adrenoceptor beta 3)
- AMZ2 (archaelysin family metallopeptidase 2)
- APBB2 (amyloid beta precursor protein binding family B member 2)
- APOC4 (apolipoprotein C4)
- APRT (adenine phosphoribosyltransferase)
- AQP1 (aquaporin 1 (Colton blood group))
- ARHGAP28 (Rho GTPase activating protein 28)
- ARID3B (AT-rich interaction domain 3B)
- ARL6IP1 (ARL6 interacting reticulophagy regulator 1)
- ARRB2 (arrestin beta 2)
- ASAP3 (ArfGAP with SH3 domain, ankyrin repeat and PH domain 3)
- ASGR2 (asialoglycoprotein receptor 2)
- ATP6V1D (ATPase H+ transporting V1 subunit D)
- ATRX (ATRX chromatin remodeler)
- ATXN3L (ataxin 3 like)
- ATXN7L1 (ataxin 7 like 1)
- BAHD1 (bromo adjacent homology domain containing 1)
- BCLAF1 (BCL2 associated transcription factor 1)
- BECN1 (beclin 1)
- BMP3 (bone morphogenetic protein 3)
- BRCA2 (BRCA2 DNA repair associated)
- BSPRY (B-box and SPRY domain containing)
- BTF3 (basic transcription factor 3)
- CACYBP (calcyclin binding protein)
- CALCOCO1 (calcium binding and coiled-coil domain 1)
- CALML4 (calmodulin like 4)
- CCT8 (chaperonin containing TCP1 subunit 8)
- CENPC (centromere protein C)
- CHAT (choline O-acetyltransferase)
- CHI3L1 (chitinase 3 like 1)
- CLDN7 (claudin 7)
- CLOCK (clock circadian regulator)
- CMA1 (chymase 1)
- CNOT3 (CCR4-NOT transcription complex subunit 3)
- CNOT8 (CCR4-NOT transcription complex subunit 8)
- CRISP3 (cysteine rich secretory protein 3)
- CRYZL1 (crystallin zeta like 1)
- CSNK1A1 (casein kinase 1 alpha 1)
- CXCR1 (C-X-C motif chemokine receptor 1)
- DDX10 (DEAD-box helicase 10)
- DEPDC5 (DEP domain containing 5, GATOR1 subcomplex subunit)
- DKC1 (dyskerin pseudouridine synthase 1)
- DPF2 (double PHD fingers 2)
- DPP6 (dipeptidyl peptidase like 6)
- EGFL6 (EGF like domain multiple 6)
- EML3 (EMAP like 3)
- ERN1 (endoplasmic reticulum to nucleus signaling 1)
- ESRRA (estrogen related receptor alpha)
- FGA (fibrinogen alpha chain)
- FKBP4 (FKBP prolyl isomerase 4)
- FN1 (fibronectin 1)
- FOXA2 (forkhead box A2)
- GABRR2 (gamma-aminobutyric acid type A receptor subunit rho2)
- GATA3 (GATA binding protein 3)
- HCG4 (HLA complex group 4)
- HFE (homeostatic iron regulator)
- HLA-DPA1 (major histocompatibility complex, class II, DP alpha 1)
- HMG20B (high mobility group 20B)
- HSPH1 (heat shock protein family H (Hsp110) member 1)
- HUS1 (HUS1 checkpoint clamp component)
- IFI44L (interferon induced protein 44 like)
- IGHM (immunoglobulin heavy constant mu)
- ITCH (itchy E3 ubiquitin protein ligase)
- KLHL21 (kelch like family member 21)
- KPLCE (KPRP N-terminal and LCE C-terminal like protein)
- LDLRAD4 (low density lipoprotein receptor class A domain containing 4)
- LPGAT1 (lysophosphatidylglycerol acyltransferase 1)
- MAP4K4 (mitogen-activated protein kinase kinase kinase kinase 4)
- MCTP1 (multiple C2 and transmembrane domain containing 1)
- MELK (maternal embryonic leucine zipper kinase)
- NOTCH1 (notch receptor 1)
- NREP (neuronal regeneration related protein)
- NRF1 (nuclear respiratory factor 1)
- NTRK2 (neurotrophic receptor tyrosine kinase 2)
- RETREG1 (reticulophagy regulator 1)
- RFX5 (regulatory factor X5)
- RMC1 (regulator of MON1-CCZ1)
- RSRP1 (arginine and serine rich protein 1)
- SLC35F6 (solute carrier family 35 member F6)
- TMEM267 (transmembrane protein 267)
- TRIB1 (tribbles pseudokinase 1)
- UBE3C (ubiquitin protein ligase E3C)
- ZBTB3 (zinc finger and BTB domain containing 3)
- ZNF586 (zinc finger protein 586)
